Organism: Mus musculus
Source: Enrichr library RNAseq Automatic GEO Signatures Mouse
Set type: genes differentially expressed between conditions of a GEO RNA-seq study

Up-regulated or higher (250):
Gpm6b, Pknox2, Gxylt2, Cfp, Il18bp, Coq8b, Tapbp, Popdc2, Efnb1, Zfp9, Sfrp2, Per3, Laptm4a, Rerg, Mid2, Armh4, Zfp383, Svop, Hr, Fcgrt, Wls, Aplp1, Nxn, Egfl6, Btg2,
Col1a2, Adamtsl1, Kdm6b, Tmem44, Braf, Zcchc12, Zscan21, Lgr4, Slc30a7, Lpin1, Fstl1, Prelp, Cdon, Mospd2, Ephb3, Adamts20, Ikbip, Rgs3, Trp53inp1, C1s1, Peg3, Sec31a, Dbp, Birc2, Ankrd44,
Lamp2, Sh3bgrl, Marcks, Prrc1, Ube2h, Lbp, Col5a2, Islr, Podn, Pcdhgc5, Pdgfrl, Adamts5, Hspa2, Narf, Epha4, Ttll3, Creb3l1, Synpo, Ccdc80, Slc9a9, Reck, Eva1a, Itga1, Bicc1, Nedd9,
Carf, Fmod, Cyp7b1, C1ra, Cnn1, Itgb5, Zfyve1, Numbl, Tmem263, Prss35, Cyp2s1, Lix1, Entpd4b, Chl1, Zfp810, Ttc28, Abat, Galnt10, Serpinb1a, Kdelr3, Ccnl2, Acvr2a, Tmem64, Ebf4, Atg4a,
Azin2, Gfpt1, Tmtc1, Srebf2, Ostc, Pcdh18, Stk26, Eln, Drp2, Arfgap3, Tgfb3, Prkab2, Cpt1b, Lag3, Plekhg2, Slc44a1, Cnn3, Hey1, Ahdc1, Mmp2, Sesn2, Tln2, Epm2aip1, Epha3, Emilin1,
Tmem176a, Megf6, B4galt3, Lrrc75b, Elmod2, Atp2b4, Tshz2, Col12a1, Scpep1, Ppp1r14a, Cdkn1c, Map4k3, Lrrc17, Tmem176b, Arnt, Ddr1, Fras1, Sqle, C1qtnf3, Hmgcs1, Mthfr, Jak3, Maged1, Fbln5, Zfta,
Dennd2b, Nacad, Cyp51, Rgs4, Arsi, Igf1, Rras, Fam114a1, Mylk, Afap1, Rab3c, Scd2, Usp11, Dkk3, Ier2, Golim4, Ehbp1, Trp53inp2, Zfp36l1, Spats2l, Plekha4, Sec16b, Ssbp3, Ccn5, Lgalsl,
Rspo3, Igfbp2, P4ha2, Sncaip, Col1a1, Svep1, Casp12, AC152063.15, Gpr153, Fos, Cdo1, Zkscan3, Vsir, Bpgm, Ggcx, Nuak1, Pcp4l1, Lsp1, Col27a1, Dcaf6, Myo7a, Maml2, Afap1l2, Rnaset2b, Fas,
Cdh3, Edem3, Ly6c1, Hmgcr, Tet1, Irag1, Zfp36, Gstm2, Mical1, Chsy3, Dgka, Csrp1, P2ry6, Adamts10, Sparc, Tgfb2, Uba5, Entpd4, Aspn, Scn7a, Avil, Notch3, Snrk, Col3a1, Arhgef19,
Idi1, Cped1, Myh11, Tmem119, Pbxip1, Fzd2, Cd47, Pmp22, Lama4, Rcn3, Adamts12, Vill, Adamts4, Fkbp14, Aoc3, Spry1, Sec23a, Tgm2, Itm2b, Tbxa2r, Acta2, Apba1, Ca9, Sgip1, Cyp2j9

Down-regulated or lower (250):
1700012B09Rik, Abcb1b, Abtb3, Acot7, Adissp, Adsl, Alyref, Ampd3, Ankrd37, Ano1, Arhgap22, Arhgdib, Dok1, Asf1b, Atad3a, Atic, C3ar1, Cacna1i, Cad, Capg, Ccbe1, Ccne1, Ccne2, Ccr1, Cd300lb,
Cd34, Cdc37, Cdc45, Cdc6, Cdca4, Cdca5, Cdt1, Cdv3, Cfap298, Chaf1a, Clic5, Clspn, Cnih4, Coro2a, Coxfa4l3, Cpsf1, Crip2, Cse1l, Cyrib, Dbf4, Dcbld2, Dctd, Dctpp1, Dkc1, Dnajc9,
Dnmt1, Dnph1, Dtl, Dtx4, Dusp10, Dusp9, E2f7, E2f8, Eftud2, Ercc1, Ercc6l, Etv4, Exo1, Exosc2, Fam110c, Fam171a1, Fastkd2, Fen1, Fgf2, Fhod1, Fignl1, Fkbp4, Fkbp5, Fxyd5, G3bp1,
Gart, Gfod1, Git1, Gk, Glrx, Gm15280, Gnb4, Got2, Gpatch4, Gpr39, Gramd4, Grwd1, Hmga1, Hmga2, Hsp90aa1, Hsp90ab1, Hspa4l, Hspa8, Hspd1, Impdh2, Ip6k3, Itga2, Kcnq5, Kctd4, Kif2a,
Klf4, Klhl1, Klrg2, Kmt5a, Kpna3, Kpnb1, Krt80, Lbhd1, Lyar, Map2k6, Map3k5, Mapk6, Mcm10, Mcm2, Mcm3, Mcm4, Mcm5, Mcm6, Mcm7, Mcph1, Mfhas1, Mmp13, Mmp3, Msh2, Mthfd1,
Mybl2, Naa50, Nadk, Nanos1, Nap1l1, Nasp, Nceh1, Ndc1, Ngef, Ngf, Nhp2, Nmt2, Npm1, Nptx1, Nqo1, Nrcam, Nsd2, Nup133, Nup85, Oaf, Otop1, Oxsr1, Pabpc4, Pals2, Parvb,
Pbk, Pcna, Pcolce2, Pgd, Phb2, Phc2, Phgdh, Pigw, Pkn3, Plscr1, Pola1, Pola2, Pold1, Pole, Polr2e, Polr3h, Ppil1, Ppp1r14b, Ppp5c, Prdx1, Prl2c3, Prpf31, Prss22, Ptpn22, Pxn,
Qars1, Qdpr, Rad18, Rangap1, Rapgef4, Rbm19, Rbpj, Rfc5, Rin1, Ripk2, Rpa1, Rragd, Rrm1, Rrm2, Rrs1, Rsbn1, Rtn4, Rttn, Ruvbl1, Scrib, Serpinb2, Set, Sf3b4, Sh3bgrl2, Shmt1,
Siah1b, Sipa1, Slc20a2, Slc25a24, Slc35g1, Slc5a3, Slc6a15, Slitrk6, Sms, Socs6, Ssrp1, Stip1, Stn1, Suclg2, Suv39h1, Syk, Syt7, Taf5l, Tafa5, Tcf7, Tfdp1, Thop1, Ticrr, Timm8a1, Tmem120a,
Tmpo, Tnfaip2, Tnfaip3, Tnfrsf1b, Trbc2, Trim8, Trmt10c, Ttc9, Tuba1c, Tuba4a, Txnrd1, Uaca, Uba2, Ubqln4, Ugdh, Uhrf1, Unc5d, Upp1, Usp1, Vars1, Wdr36, Wdr5, Wdr77, Ybx3, Zmiz2

Set: Obox Crxos Similarity Paralogous GSE108060 2
Study: GSE108060
